# BRD-K86899078_-666_MCF7_6.0_h_10.0_um

Organism: Homo sapiens
Source: Harmonizome dataset LINCS L1000 CMAP Signatures of Differentially Expressed Genes for Small Molecules
Set type: small molecule perturbation
Association: gene-small molecule associations by differential expression of gene following small molecule perturbation
Measurement: gene expression by L1000 assay

Increased expression (79):
CHRDL1, SERPINA3, LINC00342, TBX3, MINDY1, RAC2, CHAC1, C1RL, CRIP1, LEPR, ATF3, TRIB3, IER3, DEPP1, SCNN1A, ZMYND8, STC2, TRIM2, ABHD4, HSPA1A, SLC2A6, 1060P11.3, CEP57, RNASE4, PADI2,
MYL6B, CA12, FN1, DNAJC12, PLCB1, ITM2A, MLLT11, PDE4B, PRR15L, GDF15, DDIT4, CHI3L1, ASNS, PTN, MT1F, SERPINA1, INSIG1, ARMCX2, TAC1, NRN1, AKAP12, HMOX1, NES, CRABP2, FCGBP,
BEX1, MMD, PRAF2, TNC, SOD2, GLRX, PDCD4, SFRP4, NUPR1, GFPT1, MSX1, SLC25A14, NQO1, SYNGR3, RHOB, UGP2, SAT1, LGALS1, VWA5A, MYBPC1, VTCN1, TCTA, PROM1, PLIN2, SYT1,
CCNG2, COL9A3, SPON2, MT1M

Decreased expression (21):
CCT5, CDH2, COL1A1, COL5A2, CTSH, CXCL13, FOSL1, GRWD1, GSTA1, IL1R2, KLK11, KRT17, MYH10, PRKCD, RRP12, RRS1, SPINK2, STAT1, TBX2, TNS3, WT1
